Gene list: Pyridoxine (hydrochloride)_NCI-H23
Species: Homo sapiens
Database: Harmonizome dataset Tahoe Therapeutics Tahoe 100M Perturbation Atlas
Description: Pyridoxine (hydrochloride) perturbation in NCI-H23 cell line (Tahoe Therapeutics)
Set type: drug perturbation
Association: gene-drug perturbation associations by differential expression of gene following drug perturbation
Measurement: gene expression by RNA-seq

Increased expression (100):
AKAP12, ERRFI1, GRAMD1B, THSD4, PDE10A, PDE4D, RAD51B, SLC2A3, RIMS2, SYNE2, EEF2, IGF1R, KPNA4, SPTBN1, ITPR2, TPM3, OSMR, PRKDC, TM4SF1, FMNL2, EXOC4, ITGA2, AFF3, YWHAZ, TXNRD1,
HSPA8, ATP11A, CDCP1, IMMP2L, TANC2, KDM2A, MMP12, WWOX, EPAS1, MACF1, SSH2, LATS2, PITPNC1, DSPP, HMGA2, MYH9, IL6ST, SRRM2, PGK1, AHNAK, STAT3, BNIP3L, ANO6, TRIP12, CSGALNACT1,
SCD, ADAR, ERO1A, FLNA, CDK17, DYNC1H1, ZFAND3, DENND5B, SPIDR, BASP1, UBC, EEF1A1, PRKCE, EGFR, STAT1, MDM2, RERE, PPFIBP1, ITGB1, DNAH14, TPM4, PARP14, DOCK1, PDE4B, RNF213,
PYGL, NCKAP1, PLEC, PHF21A, EIF4B, APP, ANKRD36, AFG2A, XPO1, SNRNP200, LOXL2, CEP250, BIRC2, FNDC3B, TLN1, UAP1, ENO1, PLOD2, MKI67, NT5E, NCOA7, NHS, MYOF, RICTOR, ETS1

Decreased expression (100):
GAPDH TMSB10 VIM EGR1 PTMA RPS21 RPL35A PABPC1 RPS3 RPL23 RPL12 RPLP1 RPS19 RPL37 PFN1 RPS8 RPLP0 MYL12B MT2A RBM25 RPL26 WNT2B RPL34 HERC4 EIF4A1
RPS6 HMGA1 RPL37A YBX3 RPL19 RPS24 ANKRD12 RPS12 TPI1 RPS29 HSP90AA1 RPS15 FTL GOLGA4 RPL32 KRT18 RPL11 POTEF WSB1 RPL9 ATP5F1E NUCKS1 HSP90AB1 EIF1 INTS6
RPL36 RPL5 TPT1 RACK1 ZCCHC7 RPLP2 RPS13 RAB7A GARS1 RPL31 HLA-B RPL8 KTN1 NAP1L1 RPL27 DEK SRSF11 RPS10 RPS27 RPS23 TAX1BP1 SMC4 RPS17 CCT4 GSTP1
RPS14 RPL36A PCLO RPL35 RPL27A TOP2A TPM2 WASF2 RPL18 PABPN1 MORF4L2 TUBA1C MIDN BSG MT1X ATP5F1B PPDPF RPS25 YWHAB RPS4X LOC102724023 HNRNPA2B1 LUC7L3 RPL28 HOMER1
